Gene list: Penfluridol_NCI-H661
Species: Homo sapiens
Database: Harmonizome dataset Tahoe Therapeutics Tahoe 100M Perturbation Atlas
Description: Penfluridol perturbation in NCI-H661 cell line (Tahoe Therapeutics)
Set type: drug perturbation
Association: gene-drug perturbation associations by differential expression of gene following drug perturbation
Measurement: gene expression by RNA-seq

Increased expression (100):
- ERBB4 (erb-b2 receptor tyrosine kinase 4)
- COL11A1 (collagen type XI alpha 1 chain)
- HSP90AB1 (heat shock protein 90 alpha family class B member 1)
- TMSB4X (thymosin beta 4 X-linked)
- COL5A2 (collagen type V alpha 2 chain)
- PTMA (prothymosin alpha)
- ROBO1 (roundabout guidance receptor 1)
- HSP90B1 (heat shock protein 90 beta family member 1)
- UACA (uveal autoantigen with coiled-coil domains and ankyrin repeats)
- MYH9 (myosin heavy chain 9)
- CALR (calreticulin)
- RPS12 (ribosomal protein S12)
- CDH10 (cadherin 10)
- PABPC1 (poly(A) binding protein cytoplasmic 1)
- TRPS1 (transcriptional repressor GATA binding 1)
- ACSL3 (acyl-CoA synthetase long chain family member 3)
- DST (dystonin)
- EEF1A1 (eukaryotic translation elongation factor 1 alpha 1)
- PCDH9 (protocadherin 9)
- TENM3 (teneurin transmembrane protein 3)
- CADM2 (cell adhesion molecule 2)
- ADGRL2 (adhesion G protein-coupled receptor L2)
- COL3A1 (collagen type III alpha 1 chain)
- NPM1 (nucleophosmin 1)
- H1-0 (H1.0 linker histone)
- PLPP1 (phospholipid phosphatase 1)
- TOP2A (DNA topoisomerase II alpha)
- PGK1 (phosphoglycerate kinase 1)
- RAD51B (RAD51 paralog B)
- LRRC4C (leucine rich repeat containing 4C)
- IMMP2L (inner mitochondrial membrane peptidase subunit 2)
- ADAM9 (ADAM metallopeptidase domain 9)
- SOX5 (SRY-box transcription factor 5)
- RPS6 (ribosomal protein S6)
- CTNNA3 (catenin alpha 3)
- CENPF (centromere protein F)
- ENO1 (enolase 1)
- RALGAPA1 (Ral GTPase activating protein catalytic subunit alpha 1)
- ERO1A (endoplasmic reticulum oxidoreductase 1 alpha)
- RBMS3 (RNA binding motif single stranded interacting protein 3)
- SLK (STE20 like kinase)
- LHFPL6 (LHFPL tetraspan subfamily member 6)
- YAP1 (Yes1 associated transcriptional regulator)
- PCDH7 (protocadherin 7)
- AHNAK (AHNAK nucleoprotein)
- NAMPT (nicotinamide phosphoribosyltransferase)
- PICALM (phosphatidylinositol binding clathrin assembly protein)
- UBR5 (ubiquitin protein ligase E3 component n-recognin 5)
- DYRK1A (dual specificity tyrosine phosphorylation regulated kinase 1A)
- SIPA1L1 (signal induced proliferation associated 1 like 1)
- PPP3CA (protein phosphatase 3 catalytic subunit alpha)
- MKI67 (marker of proliferation Ki-67)
- SEMA3A (semaphorin 3A)
- CKAP5 (cytoskeleton associated protein 5)
- BZW1 (basic leucine zipper and W2 domains 1)
- RPL31 (ribosomal protein L31)
- CANX (calnexin)
- RPL11 (ribosomal protein L11)
- CORO1C (coronin 1C)
- PRKDC (protein kinase, DNA-activated, catalytic subunit)
- PDGFC (platelet derived growth factor C)
- NCAM2 (neural cell adhesion molecule 2)
- CAPRIN1 (cell cycle associated protein 1)
- FN1 (fibronectin 1)
- RERE (arginine-glutamic acid dipeptide repeats)
- HECTD1 (HECT domain E3 ubiquitin protein ligase 1)
- MYL6 (myosin light chain 6)
- LDHA (lactate dehydrogenase A)
- QKI (QKI, KH domain containing RNA binding)
- APP (amyloid beta precursor protein)
- RPLP0 (ribosomal protein lateral stalk subunit P0)
- CRISPLD1 (cysteine rich secretory protein LCCL domain containing 1)
- POLR2B (RNA polymerase II subunit B)
- PRELID2 (PRELI domain containing 2)
- ARL6IP1 (ARL6 interacting reticulophagy regulator 1)
- SETD5 (SET domain containing 5)
- MORF4L2 (mortality factor 4 like 2)
- CCN2 (cellular communication network factor 2)
- TNKS (tankyrase)
- SPTBN1 (spectrin beta, non-erythrocytic 1)
- EP300 (EP300 lysine acetyltransferase)
- AKAP12 (A-kinase anchoring protein 12)
- TTC28 (tetratricopeptide repeat domain 28)
- ZFPM2 (zinc finger protein, FOG family member 2)
- B2M (beta-2-microglobulin)
- STAT1 (signal transducer and activator of transcription 1)
- TENM2 (teneurin transmembrane protein 2)
- RPL3 (ribosomal protein L3)
- HNRNPA1 (heterogeneous nuclear ribonucleoprotein A1)
- RAB14 (RAB14, member RAS oncogene family)
- SFPQ (splicing factor proline and glutamine rich)
- SMC4 (structural maintenance of chromosomes 4)
- PROS1 (protein S)
- POSTN (periostin)
- PGAP1 (post-GPI attachment to proteins inositol deacylase 1)
- NUCKS1 (nuclear casein kinase and cyclin dependent kinase substrate 1)
- NFAT5 (nuclear factor of activated T cells 5)
- PBX3 (PBX homeobox 3)
- CFL2 (cofilin 2)
- SET (SET nuclear proto-oncogene)

Decreased expression (100):
CTNNA2 MAP4 ZFAND3 SPAG9 HSPD1 GPC3 ATP5F1B GNB1 HS3ST5 PEG10 BACH2 PARD3 WDR43 ANKRD12 BAZ2A SLC5A3 NUP58 CDH19 TMSB10 TFRC CDH6 CABLES1 DCUN1D4 ZC3H12B AKAP9
ACTG1 ZEB2 ACTN4 MARCKS ANXA2 PALLD CWF19L2 POLR2A TNRC6B MAP1LC3B EVI5 MAP4K3 AK1 MRPS6 RAB7A SEPTIN7 ABI1 FSCN1 SAMD4B COG5 DNAH14 DOCK5 RTN4 ZFR PTPN12
RDX MDN1 ADNP RAB1A CNRIP1 USP3 CAPNS1 BAZ1B SIK2 CMSS1 ANKRD33B CSMD3 LPGAT1 IARS1 USP15 NDFIP1 LATS2 GALNTL6 MDK BRMS1L NPR2 WDFY3 PTEN RPL5 RIMS2
YLPM1 GLS2 HNRNPL ATP2A2 MAP3K7 IARS2 SYT1 NBEAL1 SPRED2 SLC25A2 GOSR2 TRIO RFC3 GNB4 FOXK2 S100A10 WBP11 LIN28B TPM1 GAPDH CYFIP1 DDX52 DLG1 TBCB INO80
